Organism: Homo sapiens
Source: Harmonizome dataset Tahoe Therapeutics Tahoe 100M Perturbation Atlas
Set type: drug perturbation
Association: gene-drug perturbation associations by differential expression of gene following drug perturbation
Measurement: gene expression by RNA-seq

Increased expression (100):
SOD2, SEC61A1, MYH9, PALM2AKAP2, TRIO, PHLDB2, FNDC3B, KLF7, FLNA, B4GALT5, ATP13A3, SMAD3, ARFGEF2, HUWE1, ARGLU1, ELL2, SPTBN1, GPR107, PTPN1, ZNF841, ARF4, TNIP1, HIF1A, TM9SF2, TSC22D2,
CLTC, HLA-C, RPS6KC1, SEC22B, ARRDC3, SCFD2, NUP153, CTNND1, TMEM39A, GOLGA3, HSPA5, TFG, PJA2, ZFC3H1, NAV2, FLNB, PLEC, UBQLN1, SUCO, ANKRD11, RLIM, ACTN4, BCL2L1, UBC, SEPTIN9,
GOLPH3, BLCAP, IL6ST, NUMA1, ANKRD10, CORO1C, EXT1, CUL4B, ETS1, BHLHE40, COL5A1, DIDO1, ADAM17, GOLGA2, UBR4, RUNX2, ANKRD36, OSMR, KDM6A, ODF2, FAR1, PLPP3, XPO6, GSK3B, FAT1,
MB21D2, SART1, CEP192, PMM2, NUP214, COG6, TM9SF3, CPAP, SENP5, CFLAR, NUP98, PTPRJ, MICAL2, KPNA1, SPRED2, RANBP9, YME1L1, H1-4, SPTAN1, NAMPT, COPB1, GCN1, LOXL2, SPAG9, SEC31A

Decreased expression (100):
IGFBP3, FTL, NALF1, HLA-B, MT2A, FN1, NDRG1, HSP90AA1, ABI3BP, DEK, RPS6, POTEF, MARCKS, GAPDH, VIM, ANXA2, PHACTR1, ACTG1, RPL35A, PABPC1, AKAP12, LDHA, TMSB10, SERPINE1, F3,
HSPD1, KTN1, DLG1, DTNA, RPS8, PTMA, SEMA5A, PFN1, WSB1, SET, YWHAB, PLOD2, TPT1, PKM, ASPH, RPLP1, ENO1, UGCG, HMGB1, HSP90B1, RPLP2, RBMS3, ABL2, PACS1, RPL12,
HSP90AB1, RAB7A, NUCKS1, B2M, SMC4, TPM1, KPNB1, ZFP36L1, CCDC80, NAP1L1, RPS3, MMP12, GBE1, IGFBP5, GNAS, VEGFA, CCND1, EIF5B, RPL5, LIMCH1, S100A6, TPM4, TEAD1, RAI14, LMNA,
NAV1, FTH1, SLIT2, MAP1B, RND3, RPL23, CAVIN1, RPS13, SERBP1, KRT7, IMMP2L, DST, FOSL1, ANXA1, YBX1, PDIA3, BTG1, EIF1, RPL11, RACK1, CALM1, CENPF, PSMA7, RPS19, ATRX

Set: Rutin (trihydrate)_J82
Rutin (trihydrate) perturbation in J82 cell line (Tahoe Therapeutics)
